Gene set: LJP009 HA1E 24H-CC-401-10
Species: Homo sapiens
Database: Enrichr library LINCS L1000 Chem Pert
Set type: genes differentially expressed after treatment with a drug or compound
Resource: https://clue.io/

Up-regulated or higher (33):
ACTR2, C4BPA, CA2, CCND2, CHI3L1, DUSP6, FHL1, H1-0, H2BC12, H2BC12L, HIC2, ITGA6, LTBP1, MAP4K4, NBPF10, NEB, NLRP2, PER1, PLS1, PRKCQ, RBL2, SCP2, SCRG1, SIRT3, SPON1,
SPRY2, SYK, TARP, TCTN1, TMT1A, TNIK, TWF1, XIST

Down-regulated or lower (55):
- ACSL3 (acyl-CoA synthetase long chain family member 3)
- AKAP12 (A-kinase anchoring protein 12)
- AMIGO2 (adhesion molecule with Ig like domain 2)
- BNIP3 (BCL2 interacting protein 3)
- BPHL (biphenyl hydrolase like)
- CD24 (CD24 molecule)
- CD58 (CD58 molecule)
- CFB (complement factor B)
- CLEC2B (C-type lectin domain family 2 member B)
- CRABP1 (cellular retinoic acid binding protein 1)
- CXCL1 (C-X-C motif chemokine ligand 1)
- CXCL12 (C-X-C motif chemokine ligand 12)
- CXCL5 (C-X-C motif chemokine ligand 5)
- DCN (decorin)
- DDX3Y (DEAD-box helicase 3 Y-linked)
- DEPP1 (DEPP autophagy regulator 1)
- DHCR7 (7-dehydrocholesterol reductase)
- EIF1AY (eukaryotic translation initiation factor 1A Y-linked)
- ENOSF1 (enolase superfamily member 1)
- FN1 (fibronectin 1)
- GBE1 (1,4-alpha-glucan branching enzyme 1)
- GNG11 (G protein subunit gamma 11)
- GOLGA8A (golgin A8 family member A)
- GPI (glucose-6-phosphate isomerase)
- IGFBP3 (insulin like growth factor binding protein 3)
- KDM5D (lysine demethylase 5D)
- KRT19 (keratin 19)
- KRT23 (keratin 23)
- LDLR (low density lipoprotein receptor)
- LOX (lysyl oxidase)
- LXN (latexin)
- MTSS1 (MTSS I-BAR domain containing 1)
- NDN (necdin, MAGE family member)
- NREP (neuronal regeneration related protein)
- NTS (neurotensin)
- PEG10 (paternally expressed 10)
- PROM1 (prominin 1)
- RARRES1 (retinoic acid receptor responder 1)
- RHOB (ras homolog family member B)
- RND3 (Rho family GTPase 3)
- RPS4Y1 (ribosomal protein S4 Y-linked 1)
- S100A2 (S100 calcium binding protein A2)
- SCD (stearoyl-CoA desaturase)
- SCGB1D2 (secretoglobin family 1D member 2)
- SCGB2A2 (secretoglobin family 2A member 2)
- SEMA3C (semaphorin 3C)
- SERPINB9 (serpin family B member 9)
- SERPINE1 (serpin family E member 1)
- SPOCK1 (SPARC (osteonectin), cwcv and kazal like domains proteoglycan 1)
- SREBF1 (sterol regulatory element binding transcription factor 1)
- TFF3 (trefoil factor 3)
- TSPAN4 (tetraspanin 4)
- TXNDC9 (thioredoxin domain containing 9)
- VLDLR (very low density lipoprotein receptor)
- ZNF217 (zinc finger protein 217)
